Organism: Mus musculus
Source: Enrichr library RNAseq Automatic GEO Signatures Mouse
Set type: genes differentially expressed between conditions of a GEO RNA-seq study

Up-regulated or higher (250):
AA986860, Acot1, Acsl4, Adcy7, Adora1, Adora2b, Ahcyl2, Ak1, Alkal1, Ank, Ankrd37, Apod, Arpc1b, Atp10d, Atp1b1, Atp6v1b2, Axl, B4galnt1, Bltp3b, Bmp1, Bnipl, Brd7, C6, Calca, Camk2d,
Capg, Ccdc80, Ccn4, Cd276, Cd63, Cdh3, Cdk8, Cecr2, Cftr, Chka, Chl1, Ckmt1, Clcn5, Cldn3, Clec4a2, Clec7a, Clip4, Clu, Col24a1, Col5a2, Col5a3, Col8a1, Csmd1, Ctsc, Ctsh,
Ctsz, Cyrib, Dcakd, Dclk1, Dnase2a, Dram1, Ear-ps10, Ear-ps2, Ear-ps5, Ear1, Ear10, Eef1b2, Efemp2, Efna4, Egr2, Enc1, Enpp1, F10, F7, Fkbp5, Fn1, Fstl1, Fut4, Fzd1, Gapdh,
Garem1, Gbx2, Gcnt4, Gde1, Gja1, Gjb3, Gjb4, Gm10076, Gm13394, GM20390, Gm8730, Gnptab, Gpi1, Greb1l, Grem1, Hc, Hecw1, Hk2, Ighv3-2, Igsf3, Il13ra1, Inava, Inhbb, Insyn1, Ints6l,
Ip6k2, Irx1, Itga7, Itih4, Junb, Kcnj15, Kcnj2, Kcnk1, Krt18, Krt8, Lama1, Lamc3, Lamp3, Lap3, Ldha, Lpl, Lrrc8c, Ltbp2, Lum, Mal, Mapk13, Megf11, Mical2, Mif, Mlc1,
Mpzl2, Mrc1, Muc1, Napsa, Ncf2, Nectin2, Nectin4, Nek6, Nfil3, Nmt2, Noct, Npc2, Ear2, Nrn1, Nuak2, Ociad2, Odc1, P2ry13, P4ha3, Pafah1b3, Pak6, Parp8, Pde4c, Pdgfc, Pex11a,
Pfkfb2, Pgm2, Phgdh, Pi4k2b, Pign, Pilra, Piwil4, Pkm, Plek, Plek2, Plp2, Polr3k, Ppic, Prr15l, Prune2, Psrc1, Ptgs1, Ptp4a1, Pvr, Pycr1, Rab15, Rab20, Rab34, Rack1, Rai14,
Rassf2, Renbp, Retsat, Rgs10, Rhod, Rin1, Rnf149, Rpl10a-ps1, Rpl17, Rpl18, Rpl22l1, Rpl3, Rpl35rt, Rplp0, Rps17, Rps2-ps10, Rps26, Runx1, S100g, Sdc1, Sdc4, Serinc2, Serpine2, Sesn3, Sfta2,
Sftpd, Sfxn1, Spp1, Sh3bgrl2, Shc4, Slc12a2, Slc16a6, Slc20a2, Slc22a15, Slc25a13, Slc26a9, Slc31a1, Slc38a2, Slc7a2, Slc7a5, Smad3, Snx24, Snx30, Snx5, Snx7, Socs3, Spred3, Stat3, Steap2, Sting1,
Stk39, Stxbp2, Syt12, Sytl1, Tanc2, Tc2n, Tceal9, Tfcp2l1, Tgfbr1, Tgif1, Tha1, Thbs1, Thbs2, Timp1, Tlcd4, Tmem268, Tnc, Tpcn2, Tpi1, Trim9, Ttc9, Vav2, Vcan, Vdr, Vmp1

Down-regulated or lower (250):
Fgfr4, Adgre5, Raver2, Lfng, Stxbp6, C130074G19Rik, Ankrd1, Pdzd2, Tal1, Prkd2, Tmem44, Itga3, Fbxo30, Plvap, Rtp3, Bmp6, Smad6, Adrb1, Kank4, Atp1a2, Pcolce2, Ccdc85a, Svep1, Tspan13, Mfng,
Cavin2, Cers4, Myl4, Glis2, Fam78a, Afap1l1, BC028528, Ablim1, Nova2, Pcbp3, Popdc2, Mylk4, Mid2, Slc36a2, Ogn, Clec1a, Hrc, Actc1, Bmp3, Sh3rf2, Gpc3, Notch4, Cd209a, Prkce, Gsn,
Tmem100, Sox7, Phactr2, Chrdl1, C2, Tnnt2, Nod1, Cyth3, Fgf7, Pmp22, Chst1, Pcdh1, Abi3, Ppp1r16b, Ppp1r14a, P2rx1, Plxna1, Tspan7, Obscn, Rapgef4, Pdgfb, Sema3e, Tmem47, Ablim3, Tek,
Arhgef10, Stard13, Tmod2, Icam2, Robo4, Lats2, Stx11, Ackr4, Ets1, Map4k2, Sipa1, Adgrg6, Ccn5, Adarb1, Shank3, Arap3, Ripor2, Limch1, Ahr, Dennd2b, Abi3bp, Hyal1, Ckm, Amotl2, Rasgrp1,
Nckap5, Card10, Myzap, Atp2a3, D430019H16Rik, Eng, Ednrb, Cd27, Phactr1, Itga8, Zfp641, Cav2, Pcdhac2, Ntn4, Fmnl2, Scara5, Zfp697, Dach1, Parvb, Arhgap29, Sox18, Map7d1, Hspa12b, Efcc1, Kitl,
Cavin1, Antxr2, Nptx1, Ncald, Tie1, Chst3, Prickle1, Rasgrp2, Sox13, C3, Ushbp1, Il17rd, Fbln5, Clec14a, Mmp28, Tmod1, Stard8, Ifi203, Nexn, Efemp1, H2-T24, Synm, Mapt, S1pr4, St8sia4,
Dlc1, Tspan12, Pecam1, Gucy1b1, Btbd3, Slc30a1, Grap, Arhgef15, Rprml, Jph2, Tmt1a, Tnni3, C1ra, Ecscr, Reck, Ackr5, She, Hpgd, Aff3, Kdr, Gata3, Adcy4, Tnxb, Wscd1, Spns2,
Plpp3, Casq2, Clec3b, Smurf2, Gimap4, Lmntd1, Itgb7, Gng11, Podn, Itpkb, Grem2, Spon1, Tns3, Cyyr1, Septin4, Arhgef3, Dpysl2, Fmo1, Ramp2, Csrp3, Tspan18, Nrp1, Vegfa, Nipal3, Pdgfa,
Kit, Casz1, Myct1, Rnf144a, Plekha2, Pcdh18, Mmrn2, Slc22a14, Ehd4, Pcdhb11, Crim1, Cped1, Tril, Nuak1, Adcy8, Acvrl1, Fxyd1, Trib2, Tnfsf13b, Hpcal4, Hecw2, Tnfsf10, Specc1l, Cbfa2t3, Ankrd50,
Wif1, Ptpre, Ece1, Lims2, St3gal6, Unc45b, Gstm2, Cd4, Ecm2, Olfml1, Tcf7, Thsd1, Pphln1, Mfhas1, Arhgap42, Itgb1bp2, Sema6a, Otud1, Kif26a, Gimap1, Prkch, Slc13a4, Tbx3, Gnao1, Ldb2

Gene set: Mek Pi3K Combination Tgfα-Induced GSE52854 1
Study: GSE52854
